Organism: Homo sapiens
Source: Harmonizome dataset CMAP Signatures of Differentially Expressed Genes for Small Molecules
Set type: small molecule perturbation
Association: gene-small molecule associations by differential expression of gene following small molecule perturbation
Measurement: gene expression by microarray

Increased expression (98):
AASS ABCC3 ABO ACOX3 ADAM3A ADAMTS8 ADGRB2 ALOX12 AMPH AVIL BIRC7 CADM1 CAMK2B CD22 CD300A CD3E CEP295 CHRNA3 CHRNB3 CLCA2 CLEC1A CLTA COL17A1 CPSF1 CYTH1
DDN DDR1-DT DLGAP1 DRD2 EDN3 ELK1 EMC3 ENPP2 ENTREP1 FABP3 GAS7 GNAT1 GRIK1 H2AC16 HAO2 HCAR3 HPSE2 HUWE1 IGH IL2 ITIH4 KCNJ4 KIR2DL5A LEFTY2 LILRB3
LOC100287387 MAP2K7 MBL2 MYCNOS MYH15 OLFM1 OMD OR52A1 PCDH11Y PCDH7 PCYT1A PDE11A PDGFB PDIA2 PHOX2A PKNOX1 POLL PPFIBP2 PRB3 RAPGEFL1 RASAL1 RIMS2 RRP12 SAFB SAGE1
SAMD4A SASH3 SBSPON SCN10A SERHL2 SH3GL3 SLC48A1 SNCA SPRED2 SRSF7 ST7L SULT2A1 TBX10 TCIM TESPA1 TFEB TP53TG5 TPM2 TSHR ZMIZ2 ZNF484 ZNF609 ZSCAN18

Decreased expression (96):
AKR1B1 ANP32A-IT1 ARHGEF16 ARR3 ASTN1 ATG10 B3GALT4 BAGE BFSP1 BMERB1 CABYR CAMKMT CATSPERZ CD79B CHST8 CIDEC CISH CLIC3 CNTFR CPEB1 CSRNP3 DBF4B DNAH17 EDN1 EXO5
FAAP24 FAM169A FBXO31 FGL1 GRTP1 GTF2A1 H4C3 HAUS6 HOOK1 HOXC8 INO80D IPO8 IRAK4 KCNJ12 KPNA5 KRT31 LIMS2 LOC157562 LSR LY6G5C MAGEF1 MAL MAPK12 MDFI MED31
MIS18BP1 MMP9 MTA2 MTERF4 NAALAD2 NFKBIL1 NOD1 NOL10 NOTCH1 NXPH4 OPA3 OR12D2 OR7E47P PACS1 PAIP2B PALMD PAQR6 PBOV1 PRF1 RAB3IL1 RAPSN RASAL2 RPL10L RPL13P5 SETD1A
SH3TC2 SLC1A3 SND1-IT1 SPRYD7 SPTBN2 TASL TCEAL2 TENM4 TNFSF12 TRAF2 TUBA3C TUBA4B WDR18 ZNF268 ZNF408 ZNF428 ZNF446 ZNF549 ZNF668 ZNF747 ZNF770

Gene set: metrizamide-4075
